Organism: Homo sapiens
Source: CM4AI KOLF21J CRISPRi Gene Perturbation Atlas, Harmonizome

Up-regulated genes (227):
ACE2, ACSM1, ACVRL1, ADRA1A, AGO1, AHNAK2, ALDH1A1, ALDH4A1, ALKBH1, ALPK2, ANKRD34A, ANKRD53, APOA2, APOLTP, ATP5PO, AVPR1A, BARHL2, BCL2A1, BEND2, BLK, C10orf90, C1QL2, C6orf136, CACNA2D4, CALHM3,
CAPN14, CASP4, CCL27, CCN3, CD300LG, CD69, CDH10, CDKN1A, CDKN2B, CELF6, CENPP, CHI3L2, CHRNA6, CHRNB3, CIMIP3, CLCNKB, CLRN1, CMPK2, CRADD, CST11, CX3CR1, CXCR2, CXCR4, CYP2A6, DDN,
DIO1, DLK1, DLK2, DNAAF8, DNAJC5G, DOK2, DUSP16, EBLN1, ECE2, EFCAB3, EID2, EIF4B, EMCN, ENPP6, EPCIP, ESPNL, EXTL2, FAM180A, FAU, FBXO39, FGF6, FKBP1C, FKBP2, FOLR3, FOXE3,
FREM2, FUT6, GADL1, GALK2, GALR3, GATC, GBP3, GOLGA8K, GPR142, GPR26, GPRC5A, GPT, GRM6, GRM8, GSTT4, GUCY2F, H2BW2, HIKESHI, HMGB4, HNRNPCL1, HTR3C, IL1B, IL40, INPP5F, INTS6L,
ITGBL1, IZUMO4, KAZALD1, KCNH3, KCNJ1, KCNJ16, KCNJ9, KCNK16, KIF1B, KLHL30, LAP3, LEF1, LGALS2, LHX3, LMNTD1, LOC107986837, LPA, LRG1, LYZL1, MED30, MIIP, MIOX, MORN5, MRLN, MS4A15,
MSMP, MTRR, MUC20, MYL10, MYL7, MYO16, MZB1, NAA11, NCBP2L, NCEH1, NCKAP1L, NDUFB5, NEU4, NKX2-6, NPIPA6, NPPA, NUTM2B, NWD2, OR2A1, OR52E8, OR52I2, OR7D2, P2RX6, P2RY6, PACSIN2,
PALMD, PAPOLB, PDK4, PEAR1, PNLIPRP1, PNMA5, POSTN, PPP1R10, PPP1R27, PRAME, PRDM12, PRELID3B, PRG2, PROB1, PRR35, PSKH2, PTCD3, RAB5A, RBM4, RHOBTB2, RLN3, RMND5B, RNF148, SCGN, SCN1A,
SDSL, SEMA3E, SERPINA5, SIM2, SIX1, SKOR1, SLC10A4, SLC22A14, SLC26A3, SLC26A9, SLC28A2, SLC6A17, SLC6A4, SLCO6A1, SLU7, SLX1A, SMIM43, SMLR1, SMPD3, SOAT2, SPAG8, SPATA22, SPRR1B, STEAP4, SYTL4,
TAF7L, TAS2R19, TBX22, TEX12, TH, TIMM50, TM4SF4, TMEM176B, TMEM273, TMIGD3, TNFSF18, TNS4, TPR, TSBP1, TSGA13, TSHZ1, TYRP1, UGT1A8, VXN, WDR44, WFDC11, WNT3A, WNT8B, ZNF417, ZNF527,
ZNF804B, ZNF835

Silenced gene: LYPD3
